Gene set: CPC003 PC3 6H-way 170523-10.0
Species: Homo sapiens
Database: Enrichr library LINCS L1000 Chem Pert
Set type: genes differentially expressed after treatment with a drug or compound
Resource: https://clue.io/

Up-regulated or higher (24):
ADCY2, SERPINA6, MLEC, WSB2, AASS, CXCR4, ARSD, RPA2, WNT7A, ANGPT2, GUCY1B2, HSP90B1, PPP1R14B, PDGFRA, DICER1, GNAT1, ADH5, C5, SOX11, XPNPEP2, GRN, ARID4B, ABCA4, PGAM1

Down-regulated or lower (16):
ZNF862, AQP1, ARHGAP35, ATXN10, ACSBG1, SMYD3, SEC61A2, CTRB2, SNTB2, IPO7, AMDHD2, TMEM106C, CLDN7, HNRNPH3, INTS3, ATF1
